Organism: Homo sapiens
Source: Harmonizome dataset LINCS L1000 CMAP Signatures of Differentially Expressed Genes for Small Molecules
Set type: small molecule perturbation
Association: gene-small molecule associations by differential expression of gene following small molecule perturbation
Measurement: gene expression by L1000 assay

Increased expression (22):
RPS11, KLF6, TNFRSF21, DLC1, TUBA1A, AXL, KIF20A, ANXA3, CCN1, CLDN3, SERPINE1, CAV1, FOSL1, HBEGF, H1-2, KLF4, FDFT1, LDLR, MSLN, CCN2, ALCAM, H2AC6

Decreased expression (39):
- CPS1 (carbamoyl-phosphate synthase 1)
- CXCL9 (C-X-C motif chemokine ligand 9)
- NQO1 (NAD(P)H quinone dehydrogenase 1)
- 1060P11.3
- GCLC (glutamate-cysteine ligase catalytic subunit)
- DNAJB1 (DnaJ heat shock protein family (Hsp40) member B1)
- RHOBTB1 (Rho related BTB domain containing 1)
- AKR1B10 (aldo-keto reductase family 1 member B10)
- ATP1B1 (ATPase Na+/K+ transporting subunit beta 1)
- AKR1C3 (aldo-keto reductase family 1 member C3)
- VCAN (versican)
- TOPBP1 (DNA topoisomerase II binding protein 1)
- C1S (complement C1s)
- MMP12 (matrix metallopeptidase 12)
- PPIF (peptidylprolyl isomerase F)
- VAV3 (vav guanine nucleotide exchange factor 3)
- ABCB6 (ATP binding cassette subfamily B member 6 (LAN blood group))
- RRM2 (ribonucleotide reductase regulatory subunit M2)
- TOP2A (DNA topoisomerase II alpha)
- TOMM70 (translocase of outer mitochondrial membrane 70)
- NET1 (neuroepithelial cell transforming 1)
- TCIM (transcriptional and immune response regulator)
- CXCL11 (C-X-C motif chemokine ligand 11)
- IFI44L (interferon induced protein 44 like)
- EIF5A (eukaryotic translation initiation factor 5A)
- BAMBI (BMP and activin membrane bound inhibitor)
- CDCA4 (cell division cycle associated 4)
- AKR1C2 (aldo-keto reductase family 1 member C2)
- UBE2C (ubiquitin conjugating enzyme E2 C)
- CXCL10 (C-X-C motif chemokine ligand 10)
- DTL (denticleless E3 ubiquitin protein ligase adapter)
- CDK1 (cyclin dependent kinase 1)
- MXRA5 (matrix remodeling associated 5)
- IGFBP3 (insulin like growth factor binding protein 3)
- TMEM14A (transmembrane protein 14A)
- NREP (neuronal regeneration related protein)
- RNF128 (ring finger protein 128)
- AKR1C1 (aldo-keto reductase family 1 member C1)
- UBE2A (ubiquitin conjugating enzyme E2 A)

Gene set: BRD-K76401790_JNK-IN-5A_A549_24_h_10_um
